# CPC004 PC3 6H-proscillaridin a-10.0

Organism: Homo sapiens
Source: Enrichr library LINCS L1000 Chem Pert
Set type: genes differentially expressed after treatment with a drug or compound
Resource: https://clue.io/

Up-regulated or higher (38):
ACSF2, AMDHD2, APOA1, ARHGAP28, ARID5B, ARMC1, ATP11A, ATP1A1, ATP2B1, ATXN10, AURKA, BAHCC1, BAZ2A, BCR, C1QA, C1QB, C6orf62, CCNC, CYP51A1, DSG2, EDA, EDEM3, EMC7, ESR1, GPR107,
H2AC11, HIF3A, IL16, JPT2, NABP1, NALF2, NOS3, NRF1, NRP2, PKP3, SMYD3, SYK, TBXA2R

Down-regulated or lower (28):
FAM13A CENPC C2 FOXG1 HGFAC PHGDH H2BC8 ZNF821 GYPB CAT DAXX CDK13 EML3 CERS6 HSPH1 BHLHE40 FGFR2 IL6 ARFGAP1 LYRM1 TCEA2 CEBPB GAPDH PLS1 EVA1B
SIRAL2 PLSCR1 HIKESHI
